Organism: Homo sapiens
Source: Enrichr library LINCS L1000 Chem Pert
Set type: genes differentially expressed after treatment with a drug or compound
Resource: https://clue.io/

Up-regulated or higher (169):
AAMDC ACKR3 ADD3 ADH5 AHNAK2 ALDH1A1 AOPEP APOL1 ARHGEF4 ATF3 ATP1A2 ATP1B1 BBLN BEX1 C14orf132 C1R C1RL CASP1 CCNG2 CDH11 CFB CFI CHAC1 CHL1 CKB
CLIC3 CLIP3 COL11A1 COL16A1 COL1A1 COL21A1 COL4A5 COLEC12 CPM DAPK1 DCN DDR2 DHRS1 DST EFNA1 EGFL6 ENPP4 ERBB2 ERBB3 EYA2 F13A1 FADS1 FADS2 FBLN1 FDXR
FEZ1 FGG FILIP1L FOSL2 FOXO4 FXYD3 GAS1 GJA1 GLUL GOLGA8B GPATCH8 GPM6B GPX1 GSTA4 GUSBP3 H2AC6 HLA-E ID4 IDH1 IRF9 ITM2C JAG1 KCNJ2 KRT19 LCN2
LGALS8 LIMK2 LMOD1 LOC100272216 LRRC17 LTBP1 MAGED1 MAN2A1 MAPRE2 MATN2 MDK MEF2C MEIS1 MMP11 MN1 MS4A4A MSRB2 MTMR11 MTUS1 MUC4 MVP MXRA5 MYLK NCAM1 NCOA1
NEAT1 NGRN NHERF1 NOTCH1 NSG1 NUPR1 OLFM4 ORAI3 OSR2 PBXIP1 PEG3 PGGHG PIK3R1 PIR PLEKHB1 PLSCR3 PLXNB1 PRAF2 PTN PYGL RAMP1 RARRES2 RASGRP1 RETREG1 RRP12
S100P SCRG1 SELENOP SEMA3B SERPINB9 SHC1 SLC35E2B SLC67A1 SMARCD3 SNCAIP SOX2 SOX4 SPAG4 SPON2 SRGAP3 SRPK2 SSPN ST6GALNAC2 SULF1 SULT1A1 SULT1A2 SUSD4 SV2C SVIL SYT11
TAX1BP3 TCF4 TCTA TF TM7SF2 TMED10 TMEM35A TMOD1 TSPAN7 TSPYL4 TST TUBA1A UBA7 VCAN WDTC1 WIPI1 WLS XIST YPEL5

Down-regulated or lower (143):
AK4, ALDH1A3, ANXA3, ATP13A3, AZGP1, BAG3, BIRC5, CA2, CCDC86, CCNA2, CCND1, CD164, CD24, CD36, CDC20, CDC25A, CDK1, CEACAM1, CEMIP2, CHORDC1, CLPX, COL4A2, COTL1, CSE1L, CST7,
CXCL1, CXCL14, CXCL8, CYP1B1, DEK, DKC1, DKK1, DNAJB6, DSCC1, DTL, DUSP3, DUSP4, DUSP6, ECT2, EIF1AX, EIF4EBP1, EIF5, ENO1, ENPP2, EPHA2, EREG, EZR, FABP5, FCN1, FEN1,
FN1, FOLR1, FOSL1, FSCN1, GAL, GDI2, GEM, GINS2, GLS, GSPT1, GTPBP4, HMGA2, HMGB2, HPRT1, HSP90AA1, HSPA8, HSPD1, HSPH1, IER3, IGHM, IQGAP1, ITGB5, JCHAIN, KIF14, KPNA2,
KRT7, MAD2L1, MAFF, MCM4, MCUR1, MELK, MGLL, MICB, MOK, MTHFD2, MYBL1, MYO1B, NETO2, NFIB, NOLC1, NOP16, NOP56, NPM1, PAICS, PBK, PHB1, PHLDA1, PHLDA2, PLAUR, PLK1,
PNP, PPAT, PRPF4, PRPS2, RAN, RANBP1, RCC1, RFC3, RNPS1, RRAS2, RRM2, SCML1, SDC2, SERBP1, SH3BP4, SLC16A3, SLC20A1, SMURF2, SPRY2, STAP1, STK17A, SYNCRIP, TAF1D, TBL1XR1, TCTN1,
TFAP2B, TFRC, TGFBR2, TM4SF1, TMEM123, TMEM70, TMEM97, TMPO, TNFRSF12A, TOP2A, TRIP13, TYMS, TYRP1, UAP1, UBE2C, UCK2, UGCG, VDAC1

Gene set: LJP007 A375 24H-PD-0325901-3.33
